# AGTPBP1

Organism: Homo sapiens
Source: CM4AI KOLF21J CRISPRi Gene Perturbation Atlas, Harmonizome

Up-regulated genes (186):
SMIM31, CIROP, CHRM4, NHLRC3, TLX2, CAMKK1, ARHGEF25, CPLX4, WFDC9, RPS15A, DNAAF1, CELA3A, CHRNG, UGT1A7, RBP4, NLRP9, MTMR7, KLRK1, LIPM, KCNC2, CLEC12A, ATP1A4, IGF2, LST1, RPS9,
CD79A, KDM4A, CCDC9B, MSH2, CTAGE4, SEPTIN14, TOPAZ1, LGALS2, TP53RK, UQCRC2, FAIM2, RARS2, MILR1, SI, EIF4EBP2, FAM187B, PMP2, RPEL1, SMPD1, TRIM7, AKR1C2, TCTN2, SSTR5, CPLANE2, SOX18,
NUTM2D, SASH3, LAIR1, KCNA5, SLC6A2, FXYD5, HORMAD1, DAND5, CFAP61, CXCR4, BOLA2, MS4A4E, WFDC6, CFAP47, HIGD2B, OCM2, DSG3, PNLIPRP1, SLC39A12, BIRC3, IGFL2, GTF2IRD2B, MIOX, RBM42, C20orf202,
CCDC192, ANKRD45, TRMT10B, PNPLA1, AGBL4, ANXA10, CDK6, CADM2, DRC5, PDC, FABP12, MMD, PRB1, MS4A13, SERPINB3, VWA7, TM4SF5, DMRT2, SUMO3, SAMD7, ZNF853, APOBEC3G, KCNK4, LOC124900467, TEX26,
LAMB3, RGCC, CDH9, NR5A1, METRN, CFAP126, NUAK1, MRPL54, LCNL1, TAF4, SERPINA12, CES5A, TNNI2, GFAP, TBPL1, CACNG1, TMPRSS11A, TNFRSF4, DEXI, PLAAT4, FOXI2, CHI3L2, FGF6, DOK2, CYP2C9,
DDX19B, FGFR4, TRIM74, TIMD4, RAET1L, PNOC, ISL2, CELF3, NETO2, A1CF, PCP4, ST8SIA4, EIF3M, TMEFF2, LY6L, TMPRSS3, WDR87, TEX12, RAB40AL, UFSP1, CBLN3, PCCA, TPBG, DNAJB11, TMEM268,
XCL2, SLC6A1, NOTUM, MAP2K6, SAMD5, VTCN1, STAB1, ASPA, PHYH, MIP, AHCY, CDH5, ZSWIM2, AQP1, PCDHGC4, FAM167A, AXDND1, ZNF230, EBLN1, TRIM15, SMCO3, DYNLRB2, GLP2R, FBXO10, PRDX5,
C20orf204, NXPE1, RTN4RL1, SOX14, GH1, KCNE1, SNTN, CACNA1D, XPO1, KLHL30, TBC1D26
